# BRD-A39093044_K784-3187_HCC515_6.0_h_10.0_um

Organism: Homo sapiens
Source: Harmonizome dataset LINCS L1000 CMAP Signatures of Differentially Expressed Genes for Small Molecules
Set type: small molecule perturbation
Association: gene-small molecule associations by differential expression of gene following small molecule perturbation
Measurement: gene expression by L1000 assay

Increased expression (70):
1060P11.3, ARG2, ARPP19, ASS1, ATF3, BNIP3, BNIP3L, BRD4, CAMP, CHI3L1, CHMP4A, CLDN3, CSRP1, CTSZ, DDIT3, DNAJB1, DNAJB2, DUSP1, EGR1, FOS, FOSB, FTH1, GABARAPL1, GPNMB, GRN,
GULP1, HCAR3, HERPUD1, HMOX1, HSPA6, HSPA8, HSPB8, HSPD1, HSPH1, ISG20, JUN, JUND, KDM3A, KLF4, KLHL24, KRT17, LARP6, MAGEA3, MAGEA6, MARCHF6, ME1, MMP9, MT1E, MT1F, MT1G,
MT1H, MT1X, MXI1, NDRG1, NEAT1, NFIL3, NTRK2, NUPR1, OSBPL1A, P4HA2, PDE2A, PPP1R15A, RRAGD, SLC2A5, ST14, TKT, TNNT1, TSC22D3, TXNRD1, VAMP1

Decreased expression (54):
ADH5, ADO, ARMCX2, CA2, CBR3, CEACAM5, CEACAM6, CEMIP2, COG2, CRYBG1, DEFB1, DKK1, DUSP4, DUSP6, GET1, GPX2, GUCY1B1, H4C3, HES1, HPGD, JADE2, JCHAIN, KANK1, KIFBP, LAMB1,
LGALS1, MYC, NFKBIA, OXTR, PBX1, PDLIM5, PHLDA1, PLAT, PLK1, PURA, RARRES1, RGS2, SLC26A2, SLC3A1, SPINK1, SRC, SYNCRIP, TCN1, TFAP2A, TFPI2, TGFBR2, THBS1, TMPO, TNC, TNFSF10,
TOX3, TRIB2, VCAN, ZBTB18
